# CPC006 VCAP 6H-bml-259-80.0

Organism: Homo sapiens
Source: Enrichr library LINCS L1000 Chem Pert
Set type: genes differentially expressed after treatment with a drug or compound
Resource: https://clue.io/

Up-regulated or higher (48):
- AAK1 (AP2 associated kinase 1)
- AOX1 (aldehyde oxidase 1)
- APMAP (adipocyte plasma membrane associated protein)
- ATG9A (autophagy related 9A)
- ATP5PO (ATP synthase peripheral stalk subunit OSCP)
- BIN3-IT1 (BIN3 intronic transcript 1)
- C2CD2L (C2CD2 like)
- CACNA1I (calcium voltage-gated channel subunit alpha1 I)
- CASC3 (CASC3 exon junction complex subunit)
- CASP1 (caspase 1)
- CEP104 (centrosomal protein 104)
- CTAGE11P (CTAGE family member 11, pseudogene)
- CTBP2 (C-terminal binding protein 2)
- DNTTIP2 (deoxynucleotidyltransferase terminal interacting protein 2)
- DPT (dermatopontin)
- EIF4B (eukaryotic translation initiation factor 4B)
- EPHX2 (epoxide hydrolase 2)
- GMPPA (GDP-mannose pyrophosphorylase A)
- HADHA (hydroxyacyl-CoA dehydrogenase trifunctional multienzyme complex subunit alpha)
- HHLA1 (HHLA1 neighbor of OC90)
- HLA-DMA (major histocompatibility complex, class II, DM alpha)
- HLTF (helicase like transcription factor)
- HOXA10 (homeobox A10)
- HSPB7 (heat shock protein family B (small) member 7)
- IDH3A (isocitrate dehydrogenase (NAD(+)) 3 catalytic subunit alpha)
- IFT122 (intraflagellar transport 122)
- ITCH (itchy E3 ubiquitin protein ligase)
- KCNA10 (potassium voltage-gated channel subfamily A member 10)
- KCNA2 (potassium voltage-gated channel subfamily A member 2)
- LAMB4 (laminin subunit beta 4)
- LARP1 (La ribonucleoprotein 1, translational regulator)
- MRPL24 (mitochondrial ribosomal protein L24)
- NOP14-AS1 (NOP14 antisense RNA 1)
- NPAS1 (neuronal PAS domain protein 1)
- NR2E3 (nuclear receptor subfamily 2 group E member 3)
- PDGFRA (platelet derived growth factor receptor alpha)
- PDX1 (pancreatic and duodenal homeobox 1)
- PRPF18 (pre-mRNA processing factor 18)
- PTN (pleiotrophin)
- PTPRC (protein tyrosine phosphatase receptor type C)
- PVR (PVR cell adhesion molecule)
- RACGAP1 (Rac GTPase activating protein 1)
- RBCK1 (RANBP2-type and C3HC4-type zinc finger containing 1)
- RNF19A (ring finger protein 19A, RBR E3 ubiquitin protein ligase)
- RPL37 (ribosomal protein L37)
- TGFBR2 (transforming growth factor beta receptor 2)
- ZNF821 (zinc finger protein 821)
- ZNF83 (zinc finger protein 83)

Down-regulated or lower (97):
ASMT GGTLC1 CDC27 CD79B KXD1 ZC2HC1C AKR1C1 HAX1 FER RFC2 ZNHIT2 KLHL21 TFDP1 CD86 ANKRD36BP2 IQGAP1 CD24 APAF1 ITGB5 RPN1 ATXN7L1 FRAT1 LSR APOC1 OXCT1
PSME2 EGFR KAZN GPR161 STAT5B ASF1B TIAM1 HROB ASB1 ZNHIT6 CTSE COA1 VAV3 LAGE3 ING1 MELK FERMT2 CHIC2 LYRM1 BAD CDKL5 BTN3A1 GFI1B CDH18 CTNNA1
CUL5 BAIAP2 VPS28 ZNF783 GJB3 GTF2A1 NUP133 TMEM258 ACTL7A DUSP1 ARPP19 CA12 MYL9 FCAR AGXT CASP6 RALB CD84 DEGS1 ENOPH1 ANKRD27 BABAM2 HESX1 CTTN IL1B
OXA1L IPO9 FN1 ATP5MJ COL5A1 ESRRA RADX DLEC1 INF2 BCR ADCY9 ARHGEF40 ZNF79 ARHGDIB CALCRL ELMO1 YJU2 GPR25 COL4A6 GPATCH3 GRK3 CD47
